Screen: ERAD factors in HEK293T
Species: Homo sapiens
Database: BioGRID ORCS
Description: authors screened a TCRalpha-YFP-293T cell line using the GeckoV2 library to identify possible ERAD factors. TCRalpha is an established ERAD substrate, accumulation of TCRalpha suggests a loss of ERAD activity. The authors used FACS to isolate the top 1% of YFP expressing cells and sequenced sgRNAs from these cells to determine the relevant target genes.
Cells: HEK293T (Embryonic Kidney Cell Line)
Setup: Timecourse, 48 Hours
Phenotype: protein/peptide accumulation
Library: GECKO v2 (CRISPRn, knockout, Cas9)
Format: Pool, phenotype screen
Genes scored: 1138
Study: Ju LG (2018), PMID 29655804

Hits (1138):
UBE2G2 HAND1 MIR764 EPC2 ERICH1 PRIMA1 CORO1B ZNF579 KIAA1549L POLR1A LRRC15 SYVN1 SCN3B APOBEC3G KCNA1 QSER1 APRG1 OR1A2 RPL7A BCS1L RPRD1A MIR1-1HG PPIC MIR200C OTULINL
DRC9 GALP FAM111B CACNG3 SCUBE2 AJUBA ACSL4 PTPN13 SPINK6 POU4F3 CNEP1R1 GBA1 CSF1R OR10G9 DYNLL1 MUC2 FXYD5 NFE2L1 TNFRSF11B TRIR ZNF479 100616353 TCF3 OVOL3 OR2T1
DPH6 ZNF639 KLLN FGF2 VNN1 ANAPC2 PPT1 SLIT1 PROSER2 CREG1 VWA7 ZYG11B SEL1L MIR630 SETBP1 RPL27A RABGAP1L GP2 CPEB4 SEPTIN4 MIR300 PSKH1 KLC3 MIR499A TXNIP
SIAH3 YIF1A ATF7 MIR4743 LRP4 LAPTM5 MIR5687 GLIPR1L1 TSPAN11 CLPTM1L SAE1 IGFLR1 FBXL15 VPS50 PABPC3 PNMA1 MATN3 NLRP13 CDC42SE1 CCR1 MIR128-1 TCP1 ATP1B1 BCAT1 NME4
CWH43 C16orf54 HMCES DGAT2 PHF8 PROM2 CD93 HTN1 NPB KCND2 TBC1D9 CERK PRKAR1A SYCE3 CRTAP MRE11 MEOX1 PDE11A HNRNPDL KYAT1 RAB3B CA5B HPGD POU5F2 FAF2
MYH6 MIR6165 ZDHHC16 DCUN1D1 COA5 MIR1224 CEACAM7 SYT12 CYB5R2 MIR5088 MYORG GLT1D1 LYPD3 CYP4A11 MC2R CAPN12 ODAD1 STK38 CYP2S1 CYP3A4 KREMEN1 ATG13 TRIM6 PFKFB3 ZBTB7A
TSHR TP53AIP1 UQCC2 IBSP CPNE1 ATF6B KRT74 BLOC1S6 ARHGAP5 TMC4 ZFP36L2 MIR4757 SIGLEC8 SLC2A4 SLC7A3 AVP SLC35A2 PELI3 CCDC167 RTN2 LHB SNRNP200 CTAGE9 BAIAP3 SYCN
MPP3 TFAM SMC4 NADK EXOSC7 ABI1 YDJC SLFN5 ZNF606 KLHL6 IGFL1 DPH1 NDUFS4 MIR3177 MEX3A ASTL ANKRD52 TTF1 HOXA-AS3 FOXL1 GRIPAP1 CDH24 TGM7 HBEGF FOXD4L1
CENPI EMSY SIRT4 UNC79 ZNRD2 SAP30BP PSMC5 CA10 TBC1D23 SAA1 NPBWR1 ARMH1 IDI2 VPS4A AGMAT SYTL4 MIR125A KLHL40 P2RX5-TAX1BP3 TCF7 KCNH5 UBQLNL TUBD1 SLC66A3 PHF21A
MALL KRT86 H2AC4 LRIT3 NDUFB8 GFRA1 NUDT1 MIR558 IRAK3 CDH2 ATP4B AP5S1 BCL10 ANKRD35 RNF141 PLAAT3 LHFPL4 C8orf33 DNAJC12 SLC38A10 NR0B2 TMEM50B WT1 ZNF3 ZFYVE19
MYBPC3 OMA1 HDC ADAMTS15 EMC8 SOS1 MIR7112 CELF1 LYPD2 WFIKKN1 COXFA4 HNRNPA3 CD14 C1orf115 NAPRT PRSS45P IFNGR2 EIF2AK3 DGKI CASP1 ETV3L NCMAP SLC20A1 ZNF568 TAMALIN
SLC2A2 GDF11 PPP2R5E HEATR1 TRAF1 MIR4762 FLYWCH1 ACAP1 MAP3K4 ROBO1 PRR25 ITIH3 DSP ZNF627 ZBTB25 WDR6 USP28 EI24 SPATA2L MRPL10 ARHGAP33 C21orf91 METTL23 ALK CD72
MAPKAPK5 PLAC9 SYN2 STK35 POLR3G CEP20 CCN2 ANKRD27 EPHX1 EXTL3 SMIM22 FGA TRIM33 MIR1200 KIF21A IFITM3 PIGL TMEM164 KRTAP1-4 ADAMTSL4 SMIM12 APOBEC4 MTTP MIRLET7E CRB3
KRTAP10-12 NOL10 MCTP1 MCIDAS IDH3B RCVRN RABL2A PAPSS1 TFPI MIR4436A CDH5 CDK5RAP1 DLG4 TBC1D31 ACKR4 SFTPA2 RGS20 GRM3 ANXA6 SMAD7 TRIQK TRAPPC1 REEP5 KCNA4 FAM228B
ZNF239 MBD2 MIR1193 GOLM2 BNIPL SIRT7 SELL ABRAXAS2 CLDN11 ANKRD18A DLG3 COLGALT2 AGAP1 APOF ZNF665 URB2 HBQ1 ARHGDIG SELENBP1 EDN3 AQP12B ACAA1 KRTAP5-7 CCDC138 SRP19
KRT15 TASL NEU3 WRNIP1 DYNLRB2 CARF TCP10L MIR4673 SPG21 ORMDL2 FRMD6 OR51B2 SLC12A2 ARHGEF19 UFSP2 SERF2 EIF4A3 ATG4A ARL3 YAE1 ITM2C FAM163B LRRC47 THUMPD3 TBC1D5
PARN VCPIP1 SSX7 SNX12 ZNF7 OR4A16 KLHL12 ZNF396 HS3ST2 ITGAD MIR4633 COL3A1 ECHDC3 CLBA1 NUDT6 KRT2 GNRH2 MIR493 LTAP1 MIR5190 MIR3190 ERCC6L PDGFRA PPP1R10 KRTAP8-1
MIR3926-1 TAAR6 STOX1 NODAL MZT1 MYCT1 KHDRBS1 SAV1 ADCK5 RNF169 RNF168 HTR4 CYP3A5 EPHA7 RGS12 LSS ACER2 MIR30E BTBD2 TESK1 OR1D2 C2CD2L MIR3065 KRABD1 OR6C4
MLYCD EXTL2 UVSSA SLC35A3 C11orf98 MIR6089 HOXB9 GLIPR1 FANCM MIR532 ZNF281 TOR3A CCNG1 SERPINA2 MIR3945 GCK FBXO22 PHYHD1 NMRAL1 AVEN RPS27L EPHB3 B4GALT7 AVL9 CBLN1
RNF215 KCNIP3 SKIC3 PTN TAS2R60 SLC12A3 CAV1 CHST14 CALHM6 SGSH TAF12 FGFBP2 SLC26A1 KLHL25 IFTAP FGF16 FLNC MIR4678 MTHFD1 EIF2B4 SRSF11 TTLL7 CATSPERQ ORMDL3 HARS1
DACH2 ZSCAN9 POFUT3 LRRN4CL HYCC2 MIR8058 GRAMD1A DYNAP WDR20 SLC52A2 OR6K6 NR2F1 C10orf95 PHF19 PLA2G2E VPS18 FEZ2 DNAI2 MIR3074 ANP32A PLP2 EGFL7 SGTB ATP6V1F GDAP1L1
DUOX1 MIR194-1 CFAP68 MIR4796 DNAJB2 NDST2 OR5B12 ADGRE2 OXGR1 ADAM32 C19orf18 ZNF512 LYZL1 C5orf22 GPBAR1 ZC3H3 NOP9 DIO2 CSAD NANP ZNF311 SPACA3 MRFAP1L1 ALPP CFAP70
ANP32CP MYH3 ABTB3 PPARG OR51E2 NAP1L5 KRT10-AS1 PIK3R2 COX7C C19orf73 MIR1-1 HOXC13 HHEX ZNF565 SCN3A PNP MIRLET7F1 ATXN7 NDC1 ZKSCAN5 EOLA2 TMPRSS6 OR5K1 MIR6745 GGA1
FBXW10B CFAP276 SCN2A SLC16A12 UCP1 OR4D9 SEC62 LPAR1 MIR6773 SCG3 MIR3910-2 TTC22 MAB21L3 YLPM1 CCDC89 MKRN3 OR7G2 COMMD10 TECPR2 PTCHD3 CDHR5 MIR302D KDSR AKAP19 UFL1
LIN52 TERT OR6C70 CLPS TGFBI PPAT ZNF230 RNF13 PNMA8B MTX2 WDR7 POLR3C PCDHB15 IGFBP5 HS3ST6 PYCARD-AS1 ABCA5 SLC24A2 MRPS22 VWA3A ENTPD8 PEX10 STEAP1 ITPRID2 ZNF189
VGLL1 SAMD12 MIR488 GYG1 DNMT3L RRAGB ZBTB12 DUSP26 STARD3 ZNF513 XAB2 IFT27 C7orf57 OR52N2 TBC1D8B NR1D1 RO60 ULK1 DDX5 ADH5 BHLHE40 OR8G1 MACROD1 EXOC6 DAPL1
ARHGEF37 H2AC8 FANCB NCF1 MIR7-2 CECR2 MIR4327 ZNF319 SNRPD3 KLHDC7A CA7 MT1H FER1L6 CRLF3 ZNF157 NRIP3 BMPR1B ZNF154 DPF3 SLC25A40 RTBDN MAX TSC22D4 TXNRD1 BFSP2
TM2D3 MAP3K19 NDUFAF8 AKAP7 MIR4787 BSPRY SF3B1 MFAP5 CDR2L ATP10A OR13H1 ADGRF3 GHDC EHD2 DECR2 ZNF283 XPNPEP3 MPZL1 C11orf16 BMP15 STRIP1 NEK10 GRM2 SLC31A1 MIR3675
CA8 VDR LEF1-AS1 COA8 SYTL3 MAP2K1 CHRM1 COX4I1 RAB14 NKX2-3 THAP6 APOBEC3C FZD1 MIR645 DPYD DCAF11 APAF1 PATJ METTL4 TEX35 MIR4515 IGF1 DCTN4 UBE2QL1 TTL
MINPP1 MRC2 ARB2A VCPKMT PLCE1 TMEM86B SCNN1D MIR4330 ACVR1C MIR6768 FBXO42 C22orf31 NOS1 KAT5 IP6K1 ACMSD MIR298 OR4C11 SETD3 TRIAP1 PFDN5 PCNX3 HOXC9 CCDC24 VCX
SLC6A16 SLC35E2B NRXN3 CLEC1A MIR148B TTC28 NUDT15 TRIM26 ZNF625 LRIT2 ERC1 ERH ZC3HAV1L MYO1E PSMG1 ZNF735 TUBGCP4 PCBD2 LSM2 GC EPHA1 MIR4648 KCNH3 TECRL NR3C2
CLDN15 AQP11 HSD17B1 PHLPP2 SPATA25 MIR3677 PLEC TSKS MTSS1 TRAT1 RNFT1 PCP2 IFT172 ADORA1 KPLCE PHF1 KRABD2 HIGD2A GPR20 SPATA31G1 CNIH3 NCOA5 PRH2 SLC52A1 TM9SF3
TADA2B ITPKA SLC35G2 MEGF8 HOXB3 CCDC140 PIGK TLCD3B MIR4677 ZYX TSR3 DRC10 INSL5 COQ9 CHST8 CLN3 SELENOO ZNF383 RDH12 RAD51AP2 MDK HSPB1 H2AC20 ANKRD17 MRPL36
YBEY PPP4R3B CSRP2 CCL5 DMKN DCLRE1B BTG4 ACSS1 HBG2 MSX1 HMG20A PDPR NUDT7 SLC25A10 CERS3 CALML4 WNT3A CFAP52 TMEM182 SENP1 TMEM94 DPY30 CDCA3 C6 MIR2392
AGBL2 HSPA1A MIR6079 MMP2 MTG1 GNE TASOR MIR124-3 LRRC56 WDCP BTNL9 STXBP3 RIN2 MIR4470 FBXL2 MSH3 PLCB1 PINK1 MAP3K7 LRRC8A AGA AARS1 RBAK G2E3 UBAP2L
EMILIN3 PTGR1 PCDHB4 MED26 YPEL4 NUMB MIR539 HGFAC AGPS ZNF343 TNS3 ZNF426 KDELR1 GALR3 LPCAT4 ZNF333 POMK HBG1 H2AX POLE3 MIR378D1 SIRAL2 AGK ACTRT2 TCERG1
MIR4531 VIP C17orf58 DGLUCY RPS27 BNIP1 ACIN1 GNAO1 DNAJB1 S100A9 NPAT OLFML2A ZFP62 GGCT CELA3A ZNF790 OR11G2 TRUB2 SVIL LUZP2 CUTC TBC1D28 MIR502 LAMP3 DECR1
CFAP221 PCDH20 SMG6 TMEM221 CD109 UPF2 OR8A1 RTL8A MIR7855 TGFBR2 CD163L1 APOOL ZNF613 RIMKLA ACSM2A SELENOM MIR4693 MYOCD SIGLEC11 C6orf132 HTATIP2 CLK3 SNX10 RPS3 HMSD
DDX17 RTCA MIR1292 CASTOR3P EDEM2 TLK2 PCBP3 ATP8B1-AS1 KIR2DL1 GSX1 BIRC2 GRHL3 FEV CSRNP1 ZFC3H1 SLC30A6 ELFN2 BSN BEST3 LRRC32 HOXA5 KCNE1 ZNF148 DHDDS CCL2
STX11 PTRH1 GALNS MIR5583-1 SLC7A4 ARSH USF2 DDX60 CTNNA1 PNLIP MLLT10 TWNK GNB2 POLR2K IDO1 FNDC3A CEP170 BOK OGA C2orf80 TNK1 ZFAND3 TREM1 IGSF9 GIPC3
ZGLP1 SLC25A6 KSR2 HBA1 PAM CCDC92 PRRC1 WDR17 TARS2 SAMD7 URM1 ADAM21 GABRB3 SRM ZNF446 PIH1D2 SORBS2 GLB1 DUSP28 CALM2 NUP214 ANKRD45 FMO4 ZBED10P HBA2
C22orf39 SOX7 PPP1R16B CHRD SLC6A9 ARHGEF7 RPS6KB2 RPP25 GOLGA6C LANCL3 ABCA1 SLC10A1 SDC4 CLDN5 LINC02902 DHRS4 ECSCR GOLGA6D IFT54 CCDC78 CCDC69 H4C2 FMO1 CCIN TSPAN1
MIR7848 MIR3158-1 CABP5 GOLGA6B DRP2 BPHL WDFY2 PLPP5 RILPL2 MASP1 TNFSF18 ANKRD65 ATOSA OR4C45 DKK2 MTOR LAMA2 MYH8 DCTD CNGA2 NOMO3 MYH1 PGLYRP3 ZNF750 RNASE7
MANBAL BTF3L4 MTSS2 MIR550A1 KDM3A XPO6 MIR557 CTNNA3 NPBWR2 PHACTR3 NOMO1 TMC5 SLC47A1 SARAF USP17L10 FLNB JAM3 ADAM28 OR4D10 TXNDC11 RAB40A CST3 MIR3661 PRDM9 MIR8063
102465432 OR2J3 MIR520C TTC13 COL14A1 NBPF6 MIR550A2 EIF5A POTED FABP5P3 FABP5 EIF5AL1 TRIM16L VWCE SBNO2 PAGR1 MIR520B CTAGE15 MIR3689D2 MIR3689D1 WASH3P CTAGE4 WASH2P ZBTB2 P3H1
PLGLA TVP23B MIR8075 ESYT1 PLG MIR941-3 ANXA7 SPDYE1 SPDYE5 AGAP6 MIR6504 ICAM4 B4GALNT3
